Organism: Mus musculus
Source: Enrichr library HDSigDB Mouse 2021
Set type: gene signatures collected for Huntington's disease research
Resource: https://www.hdinhd.org/

Genes (784):
Aak1, Abat, Abl2, Ablim2, Abr, Abtb2, Acbd6, Acyp2, Adam23, Adamts17, Adarb2, Adcy1, Adcy8, Adgrb3, Adgrl3, Adra1a, Afap1, Aff3, Agbl4, Ahcyl2, Ajap1, Akap11, Akap6, Akap7, Alk,
Ambra1, Ammecr1, Amph, Ank1, Ank2, Ankfn1, Ankrd12, Ankrd13c, Ankrd24, Ankrd45, Ap3b1, Ap4s1, Apba1, Apc, Arb2a, Arfgef1, Arhgap26, Arhgap5, Arhgap6, Arid4b, Arnt2, Arpp21, Asap1, Asic2, Astn2,
Atad2b, Atf2, Atp11c, Atp2b1, Atp2b2, Atp6v0b, Atp6v1h, Atp9a, Atrn, Atrnl1, Atrx, Atxn1, Atxn7, Auts2, Bach2, Bbs9, Bbx, Bcl11a, Bcl11b, Birc6, Brd4, Brinp3, Btaf1, Btbd10, Btbd9,
C1qtnf4, Cacna1a, Cacna1c, Cacna1d, Cacna1e, Cacna2d1, Cacna2d2, Cacna2d3, Cadm1, Cadps, Caln1, Camk1, Camk1d, Camk2a, Camk2d, Camta1, Ccdc85a, Ccdc88a, Ccnl2, Ccser1, Cdc42bpa, Cdh10, Cdh13, Cdh18, Cdh2,
Cdh20, Cdh22, Cdk13, Cdk14, Celf2, Celf4, Cemip, Cep164, Cerk, Cfap54, Chd6, Chd7, Chd9, Chl1, Chm, Chrm2, Chuk, Cit, Ckap5, Clasp1, Clmp, Clock, Clstn2, Clstn3, Cnnm1,
Cnot4, Cnr1, Cntn3, Cntn4, Cntn5, Cntn6, Cntnap2, Cntnap3, Cntnap4, Col19a1, Col23a1, Col25a1, Copb1, Coro2b, Cpeb2, Cpeb4, Crebbp, Crtac1, Csgalnact1, Csmd1, Csmd2, Cspg5, Cspp1, Cstf3, Ctnna1,
Ctnna2, Ctnna3, Cttnbp2, Cul5, Cux2, Cyp4x1, Cyria, Dab1, Dach1, Dcc, Dclk1, Dennd1a, Dennd1b, Dennd2a, Dennd6a, Dgkd, Dgkg, Dhx36, Diaph2, Dlg1, Dlg2, Dlgap1, Dlgap2, Dmd, Dnajc1,
Dock10, Dock4, Dok6, Dpf3, Dpp10, Dpp6, Dscam, Dscaml1, Dync1i1, Edil3, Eepd1, Efna5, Egfr, Eif4g3, Elavl2, Elmo1, Elmod1, Elp4, Emc2, Eml5, Eml6, Enah, Enox1, Ep300, Epb41l1,
Epb41l4b, Epha4, Epha5, Epo, Erbb4, Erc2, Esrrg, Etv1, Exoc4, Exoc6b, Ext1, Faf1, Fam110b, Fam120a, Fam135b, Fam193a, Farp1, Fars2, Fbxl17, Fgd4, Fgf13, Fgf14, Fhit, Fhod3, Flrt3,
Fmn2, Fmnl2, Fndc1, Fndc3a, Foxn3, Frmd3, Frmd4a, Frmd5, Frmpd3, Frmpd4, Fstl4, Fstl5, Fus, Fut8, Gabbr2, Gabra2, Gabrb1, Gabrd, Gabrg3, Gad1, Gad2, Galnt13, Galnt14, Galnt17, Galntl6,
Gap43, Gas7, Gbf1, Ghr, Gigyf2, Glp2r, Gmds, Gnas, Gon4l, Gpatch8, Gpc3, Gpm6a, Gpr158, Gpr176, Gpr83, Grem2, Gria1, Gria4, Grid2, Grik2, Grin1, Grin2a, Grip1, Grk3, Grk5,
Grm1, Grm3, Grm7, Grm8, Gsdme, Gsg1l, Gucy1a2, Guf1, Hapln1, Hdac8, Hecw1, Herc2, Hivep2, Hivep3, Hs3st2, Hs3st4, Hs3st5, Hs6st2, Hs6st3, Hspa4l, Hspa8, Htr2c, Hunk, Igf1r, Igf2bp3,
Igsf11, Il1rapl2, Iqsec1, Iqsec3, Itga5, Jam2, Jazf1, Kalrn, Kansl1, Kansl1l, Kazn, Kcnab1, Kcnb2, Kcnc1, Kcnd2, Kcnd3, Kcnh1, Kcnh7, Kcnip1, Kcnip4, Kcnma1, Kcnmb2, Kcnn2, Kcnq3, Kcnq5,
Kcnt2, Kctd16, Kctd8, Khdrbs2, Kif1b, Kif5b, Kifc2, Kirrel3, Kit, Klc1, Klhdc10, Klhl29, Klhl32, Kmt2c, Kmt5b, Kpna4, Krt222, L3mbtl3, Lama3, Lamb1, Large1, Las1l, Lcorl, Ldb2, Ldlrad3,
Ldlrad4, Lekr1, Lgi1, Lgr5, Lhfpl3, Limch1, Lin28b, Lin7a, Lingo2, Lpgat1, Lrch3, Lrfn5, Lrig2, Lrp1b, Lrrc4, Lrrc7, Lrrc8b, Lrrtm3, Lrrtm4, Lsamp, Luc7l3, Luzp2, Lysmd4, Macf1, Macrod1,
Maf, Magi2, Man1c1, Map2k4, Mapk1, Mapkap1, Mark3, Matk, Matn2, Mbd5, Mbnl1, Mbtd1, Mctp1, Mcu, Mdga2, Me3, Med13, Mef2a, Megf11, Meis2, Memo1, Metap1d, Mettl23, Mfn1, Mgat4c,
Mgll, Mical2, Mical3, Micu1, Mid1, Mkln1, Mkx, Mlip, Mllt3, Mmp16, Mnat1, Moxd1, Mpc1, Mrc2, Msi2, Msra, mt-Atp6, mt-Co1, mt-Co3, Mtcl1, Mtf2, Mtus2, Mycbp2, Myo1e, Myo9a,
Myrip, Myt1l, Nalcn, Nav2, Nav3, Ncald, Ncam2, Ncoa2, Ncor1, Ndrg4, Nebl, Necab1, Negr1, Nek7, Nell1, Nexmif, Nfib, Nipbl, Nkain2, Nlgn1, Nlk, Nmnat2, Nol4l, Nox1, Npas3,
Npepps, Nr3c2, Nr6a1, Nrcam, Nrf1, Nrg1, Nrg3, Nrp1, Nrsn1, Nrxn1, Nrxn3, Nsd1, Nsd3, Ntm, Ntng1, Ntrk2, Ntrk3, Nwd2, Nxph1, Ogt, Olfm1, Olfm2, Olfm3, Opcml, Osbpl10,
Osbpl3, Osbpl8, Oxct1, Oxr1, Pacrg, Pacsin1, Pafah1b1, Pak3, Pam, Pan3, Pank1, Papola, Pard3, Parm1, Parp8, Pbx1, Pbx3, Pcdh11x, Pcdh15, Pcdh7, Pcdh9, Pclo, Pcp4, Pcsk2, Pcsk6,
Pde10a, Pde3a, Pde4b, Pde4d, Pde4dip, Pde8b, Pde9a, Pds5b, Pdss2, Peak1, Peg3, Penk, Phactr1, Phc3, Phf21a, Phip, Pias1, Pias2, Pibf1, Pitpna, Pitpnc1, Pitpnm3, Pkn2, Pknox2, Pkp4,
Pla2g3, Plcb1, Plcl1, Pld5, Plxna2, Plxna4, Pmepa1, Pnisr, Pou2f1, Pou6f1, Ppfia4, Ppig, Ppm1e, Ppm1l, Ppp1cc, Ppp1r12b, Ppp1r16b, Ppp2r2b, Ppp2r5e, Prdm10, Prdm16, Prickle2, Prkar1b, Prkca, Prkcb,
Prkce, Prkdc, Prkg1, Prox1, Prrc2c, Psma3, Psme4, Ptbp2, Ptprd, Ptprg, Ptprm, Ptprn2, Ptprs, Ptprz1, Purg, Pxylp1, R3hdm1, Rab28, Rab3c, Rab3gap1, Rabep1, Rabgap1l, Rabl6, Rai2, Ralgapa1,
Ralgapa2, Ralyl, Ranbp17, Rapgef5, Rapgef6, Rb1cc1, Rbfox1, Rbfox3, Rbm26, Rbm28, Rbm5, Rbms3, Rfx3, Rgl1, Rgs6, Rgs7, Rgs7bp, Rims1, Rims4, Rit2, Rnf121, Rnf144b, Rnf180, Robo1, Robo2,
Rock1, Rph3a, Rprd1a, Rps6kb1, Rsrc1, Rsrp1, Rtl4, Rtn1, Rufy3, Runx2, Ryr3, Sbf2, Scaf8, Scai, Scaper, Scg2, Scn4b, Sdk1, Sec14l1, Sema5a, Sema6d, Senp6, Sergef, Setbp1, Sfmbt2,
Sgcd, Sgcz, Sgk1, Sh3kbp1, Sh3rf3, Sik3, Sipa1l2, Skp2, Slc12a5, Slc1a3, Slc24a2, Slc24a3, Slc24a5, Slc2a13, Slc4a10, Slc4a4, Slc6a1, Slc9a9, Slmap, Smchd1, Smim14, Smyd3, Snap25, Snrnp48, Sntg1,
Sobp, Socs2, Son, Sorbs1, Sorcs1, Sox5, Sox6, Sp4, Spag5, Sparcl1, Spata7, Sphkap, Spire1, Spock1, Spock3, Sptan1, Sptb, Srcin1, Srgap2, Srgap3, Srrm2, Srrm4, Srsf2, Ssbp2, Ssbp4,
Ssh2, St18, St7, St8sia4, Stag1, Stag2, Stard9, Stmn3, Strn3, Stxbp4, Stxbp5l, Sycp2, Syn2, Synpr, Taf15, Taf7l2, Tango2, Taok1, Tasp1, Tax1bp1, Tbc1d19, Tbc1d30, Tcf4, Tenm2, Tenm3,
Thoc2l, Thrb, Thsd4, Thsd7a, Tiam1, Tle2, Tlk2, Tm6sf1, Tmeff2, Tmem108, Tmem126a, Tmem131l, Tmem132d, Tmem164, Tmem191, Tmlhe, Tmod1, Tmx3, Tnik, Tnr, Tnrc6c, Top1, Tox, Tra2a, Trafd1,
Trio, Trip11, Trip12, Trip4, Trpc3, Trpc4, Trpc6, Trpm3, Trps1, Tsc22d1, Tspan5, Tspan7, Ttc14, Ttc28, Ttc39c, Ttr, U2surp, Ubash3b, Ubb, Ube3c, Ubn2, Unc5c, Unc5d, Unc79, Uri1,
Usp14, Usp34, Usp47, Usp48, Utrn, Uty, Vps13d, Vps37a, Vps54, Vsnl1, Vstm2a, Vwc2, Vwc2l, Wac, Wdr17, Wnk1, Wwox, Xkr4, Xpr1, Xylt1, Ylpm1, Ypel2, Zbtb16, Zbtb20, Zcchc7,
Zeb2, Zfhx3, Zfhx4, Zfp957, Zfpm2, Zmat4, Zmiz1, Zmym4, Zmynd8

Set: Genes Changed In Pvalb/Th-expressing Interneurons Of R6/2 Vs WT PMID32681824
Study: PMID:32681824
